Organism: Homo sapiens
Source: Harmonizome dataset DeepCoverMOA Drug Mechanisms of Action
Set type: drug perturbation
Association: gene-small molecule associations by differential expression of gene following small molecule perturbation
Measurement: protein expression by mass spectrometry

High expression (99):
ANKRD20A4P FAN1 PRELID3B TPGS2 EXO1 H3C1 C7 ZNF672 SYTL3 RNF115 CTNNAL1 RRM2 CDCA7 TRAK2 SCARA3 DUOX1 CYP51A1 SPATA7 HELLS SYDE1 COL11A1 PCLAF ALAS1 CYP24A1 CCDC138
FLNA ERVMER34-1 SP100 IFFO1 ATE1 CDK18 CENATAC GEM TRAF3 OBI1 EPN3 ZUP1 RNF4 THAP1 PRELID1 GREB1 WNT10B FOXO1 HNRNPA1 ZNF320 DONSON RBIS PUM2 IVNS1ABP TCEANC2
ALMS1 ESCO2 DCLK2 RAD51 CENPM TENT4A RAD51B LRRK1 CDC25B BRIP1 CTNND2 PTTG1 ATAD5 BARD1 EVL ASNSD1 E2F8 FOXP1 TCF12 ALDOA SKA2 MAD2L1 PER2 IFFO2 FNIP1
IFT22 BBS7 TOP2A PHF1 RAD51AP1 HAUS7 JPH1 PRICKLE3 ZCCHC2 CDCA7L CADPS UCK1 CENPQ MELK MMADHC CCNF UCK2 AMD1 PRIM1 FBXO5 DIAPH3 CCDC170 CCNA1 CDC6

Low expression (100):
- KMT2C (lysine methyltransferase 2C)
- LRP10 (LDL receptor related protein 10)
- ATF3 (activating transcription factor 3)
- KSR2 (kinase suppressor of ras 2)
- APOE (apolipoprotein E)
- FADS1 (fatty acid desaturase 1)
- LAPTM4A (lysosomal protein transmembrane 4 alpha)
- NR4A1 (nuclear receptor subfamily 4 group A member 1)
- F10 (coagulation factor X)
- PLA2G6 (phospholipase A2 group VI)
- TNFSF9 (TNF superfamily member 9)
- RAD9A (RAD9 checkpoint clamp component A)
- PLEKHG1 (pleckstrin homology and RhoGEF domain containing G1)
- SLC16A6 (solute carrier family 16 member 6)
- TP53 (tumor protein p53)
- HBA1 (hemoglobin subunit alpha 1)
- TSKU (tsukushi, small leucine rich proteoglycan)
- CDKN1A (cyclin dependent kinase inhibitor 1A)
- CBR1 (carbonyl reductase 1)
- MAGEF1 (MAGE family member F1)
- MT-CO1 (mitochondrially encoded cytochrome c oxidase I)
- ATP5IF1 (ATP synthase inhibitory factor subunit 1)
- TTLL4 (tubulin tyrosine ligase like 4)
- RNF181 (ring finger protein 181)
- VGF (VGF nerve growth factor inducible)
- DDAH2 (DDAH family member 2, ADMA-independent)
- MXRA7 (matrix remodeling associated 7)
- RARG (retinoic acid receptor gamma)
- CALU (calumenin)
- RNF13 (ring finger protein 13)
- NRBF2 (nuclear receptor binding factor 2)
- HMGCR (3-hydroxy-3-methylglutaryl-CoA reductase)
- GJB3 (gap junction protein beta 3)
- FGFBP1 (fibroblast growth factor binding protein 1)
- APOB (apolipoprotein B)
- HSPG2 (heparan sulfate proteoglycan 2)
- ZNF611 (zinc finger protein 611)
- RABAC1 (Rab acceptor 1)
- ARG2 (arginase 2)
- F5 (coagulation factor V)
- HROB (homologous recombination factor with OB-fold)
- NCOA4 (nuclear receptor coactivator 4)
- FN1 (fibronectin 1)
- GLRX (glutaredoxin)
- VTN (vitronectin)
- APOLTP (apolipoprotein lipid transfer particle homolog)
- CCDC158 (coiled-coil domain containing 158)
- HSH2D (hematopoietic SH2 domain containing)
- NOL3 (nucleolar protein 3)
- TMEM59 (transmembrane protein 59)
- GSTA1 (glutathione S-transferase alpha 1)
- DPY30 (dpy-30 histone methyltransferase complex regulatory subunit)
- C12orf57 (chromosome 12 open reading frame 57)
- BTBD8 (BTB domain containing 8)
- PXMP4 (peroxisomal membrane protein 4)
- TMEM260 (transmembrane protein 260)
- CKM (creatine kinase, M-type)
- TRMO (tRNA methyltransferase O)
- HID1 (HID1 domain containing)
- ABAT (4-aminobutyrate aminotransferase)
- RASSF7 (Ras association domain family member 7)
- TPM4 (tropomyosin 4)
- ANKS3 (ankyrin repeat and sterile alpha motif domain containing 3)
- KALRN (kalirin RhoGEF kinase)
- JAK3 (Janus kinase 3)
- OGFOD2 (2-oxoglutarate and iron dependent oxygenase domain containing 2)
- CLDN3 (claudin 3)
- ZNF410 (zinc finger protein 410)
- BLOC1S3 (biogenesis of lysosomal organelles complex 1 subunit 3)
- TNFRSF10B (TNF receptor superfamily member 10b)
- FBXL8 (F-box and leucine rich repeat protein 8)
- MCFD2 (multiple coagulation factor deficiency 2, ER cargo receptor complex subunit)
- SLC39A3 (solute carrier family 39 member 3)
- CCPG1 (cell cycle progression 1)
- TIMP3 (TIMP metallopeptidase inhibitor 3)
- MRPL50 (mitochondrial ribosomal protein L50)
- HEATR5A (HEAT repeat containing 5A)
- SDHAF4 (succinate dehydrogenase complex assembly factor 4)
- SLC67A1 (solute carrier family 67 member 1)
- CLSTN3 (calsyntenin 3)
- PRG4 (proteoglycan 4)
- SLC10A4 (solute carrier family 10 member 4)
- GVINP1 (GTPase, very large interferon inducible pseudogene 1)
- ADGRG1 (adhesion G protein-coupled receptor G1)
- PNPLA8 (patatin like domain 8, phospholipase A2)
- SMURF1 (SMAD specific E3 ubiquitin protein ligase 1)
- CASP9 (caspase 9)
- MYPOP (Myb related transcription factor, partner of profilin)
- NDFIP2 (Nedd4 family interacting protein 2)
- TRAF3IP2 (TRAF3 interacting protein 2)
- RCN1 (reticulocalbin 1)
- DIPK1B (divergent protein kinase domain 1B)
- NDFIP1 (Nedd4 family interacting protein 1)
- NR4A2 (nuclear receptor subfamily 4 group A member 2)
- RALGAPA2 (Ral GTPase activating protein catalytic subunit alpha 2)
- ATP7B (ATPase copper transporting beta)
- OASL (2'-5'-oligoadenylate synthetase like)
- ZNF503 (zinc finger protein 503)
- UPF3A (UPF3A regulator of nonsense mediated mRNA decay)
- ADIRF (adipogenesis regulatory factor)

Gene list: NBI-74330
Link: https://pubchem.ncbi.nlm.nih.gov/compound/45784923
